CPC007 VCAP 6H-BRD-A58924247-10.0
Homo sapiens, Enrichr library LINCS L1000 Chem Pert

Set type: genes differentially expressed after treatment with a drug or compound
Resource: https://clue.io/

Up-regulated or higher (160):
NPHP4, RBM15B, ARF6, RITA1, EDA2R, CENPC, ATG4B, HNRNPA3, ADCY2, ERG, FBXO9, CDHR1, ITGA2B, SYNGR3, REEP4, C2CD5, HSP90B1, GHR, RFX1, COL1A1, DTWD1, C5, AMT, PBX1, CCR2,
PLCE1, DCTD, DHTKD1, HNF4G, DYNC1LI1, FUT6, DPY19L2P2, HSPH1, GSG1, DLAT, DPM2, ASRGL1, HIGD1B, WNT7A, ERLIN1, TCP10L3, ARHGAP12, EXD3, FAM168B, CEACAM1, CYLD, CTDP1, PRX, CACNA1B, HFE,
NKAPD1, DERA, CLIP1, EDDM3B, PHGDH, ADCYAP1, BMP8A, FOXC2, TAF4, NREP, PSMA2, HOMER2, HNRNPM, DMWD, ANKRD17, CLEC16A, DPY19L1, PLXDC1, PTPRC, CTBP1, GTPBP1, PMEPA1, LOXL1, PLXNA1, PWP1,
NEMP1, ASB4, CBX4, BIN1, CEP104, ECEL1, PAX8, SUB1, OR10H2, AASS, DDX28, AMZ2, C11ORF48, LAP3, ANO1, POU5F1P4, HINT1, DICER1, ADH5, CCL25, MELK, SIRT3, EDA, ALDH18A1, KLHL21,
AK2, UBE3B, HIGD2A, JUN, BTD, JPT2, REG1CP, SDC1, CALM3, ANK1, EML3, CPD, CYP46A1, PAX4, SLC2A6, RFPL2, NOTCH1, POLD4, GPR107, PDYN, SULT1E1, PSPH, PTK2B, DPT, ARHGAP19,
PTMA, EPOR, SMC1A, SPPL2B, NPEPL1, PLP1, RPA1, EGFR, NUP85, SOX11, DVL1, RHO, SMYD3, ALDOB, GRN, ZC3H7B, ABCD3, CEACAM21, APPBP2, ANO2, ARHGEF3, CFH, DNAAF2, TLCD3A, TMEM258,
RREB1, FLJ42627, DSG2, DTL, SLC30A10, ZWINT, PRPSAP2, BSPRY, ZNF586, HDGFL3

Down-regulated or lower (127):
CHRNA4 MTERF3 AGRN CPA2 NPEPL1 ACAT1 ARHGAP25 GRM4 PGCKA1 STAT5B AHCYL2 FERMT2 TAT SIRAL2 GMDS GPR161 ITSN2 CTNNA1 ANAPC5 PAK4 KLK10 ATP6V0C IDH3A COX7C PGRMC1
FOXK2 RAB15 CDKN2D DYNC1LI2 BAD COPB2 SLF2 ANKRD26 ADCK2 ALDH7A1 PIGB CALU CSH1 KCNJ14 CD7 TMCO1 STC1 GFPT1 CSTF1 MAPKAPK2 GLRX CAPG ADO CIB2 TCF3
P2RY14 CDC42 PKIG EIF3G DUSP7 CENPS PRKACA CSNK2A1 NRCAM NUP210 BBLN KARS1 RAB11B MEAK7 BRD4 ATP9A NUP98 ISG20 NAV2 GRB14 IFT122 DENND3 CD84 HK3 BPHL
KLK13 ADAM20 DENR WASHC3 REEP5 ZNF451 SNTB2 ENDOU GUF1 SACM1L GPAA1 BAZ2A AURKA USP19 ADAMTS7 PTK2 ATP6V1F UFM1 CD24 KIAA0509 BLVRA IL16 SEC61A2 ARHGEF17 CHD3
CTSE HAND2 GBE1 AKT1 BCAT1 BCLAF1 LPGAT1 P2RY2 ABCC8 MAP4K4 SMNDC1 DBP ASB4 KDR PLCB3 CHRNA3 CCDC144A PLS1 KCNJ13 CSPG4 RECK ADAM28 CDH6 TRAPPC6A DDX3X
ATIC RBCK1
